Set: Vicriviroc
Species: Homo sapiens
Database: Harmonizome dataset DeepCoverMOA Drug Mechanisms of Action
Link: https://pubchem.ncbi.nlm.nih.gov/compound/3009355
Set type: drug perturbation
Association: gene-small molecule associations by differential expression of gene following small molecule perturbation
Measurement: protein expression by mass spectrometry

High expression (100):
DIPK1B, TRIM29, WDR90, PREX1, TENM2, DES, TMTC2, SLC41A3, ACTMAP, PIGH, DOCK3, ECI1, MARCHF7, DEGS1, NR1D2, ACTBL2, TTLL4, ABCB1, GVINP1, SEPTIN4, TOB1, IFITM3, SYTL2, KMT2B, ALDH1L2,
ZBTB39, NSMCE4A, RPL37A, TRIM62, ZNF597, ECHDC3, ANKRD54, CCDC9, RNF6, RILPL2, TSPAN33, MACIR, PIMREG, ZDHHC2, TEP1, CCDC66, SAXO6, SLC25A39, EEF1A1, H2AZ1, GATD1, SPPL2B, ZC3H6, ZBTB44, ZNF440,
FUNDC1, AMACR, COA7, AURKAIP1, IRX4, FAM20C, SET, SUFU, SPPL3, MT-ND5, AXIN2, MLF1, FKBP1A, NPHP4, SEMA6B, ADGRL1, TIGD1, MAP2, ALDH1A1, HNRNPU, DYNLL1, CDK10, ZC3HAV1, VMP1, ITFG2,
LIMCH1, ADI1, GEN1, MTUS2, TNNI3K, DMAC2, FYRD1, STARD5, PACRGL, CNBP, WDR73, RPS20, BTBD9, TMEM205, FGGY, ATP6V1F, AGFG2, ARHGEF4, BSG, ENTR1, AKR1C3, CCDC170, ALG3, FAM241A, APEX2

Low expression (99):
RAB26, GLRX, MAN2C1, HFE, ZNF888, PLAUR, LCORL, TULP4, C15orf61, RBKS, DMGDH, AKNA, IRAK2, PRIMPOL, PCLO, FSTL1, ZNF430, PTPRB, SYDE1, ADCY6, RMDN2, PPP1R2B, ATP13A2, UVSSA, HACE1,
GJB3, TMEM179B, UBAP1, JUN, MRAS, BCL9, ZFP36L1, CEP57, ZFP1, ABTB3, MT1L, RINL, ABTB2, SERAC1, CBR3, TNXB, ZBTB8A, GGT7, TSPAN3, NAGS, ZNF7, NCOR1, ZNF564, SSNA1, SH2D5,
TINAGL1, UQCRH, KMT5C, CUBN, PLEKHA7, CLDN3, DIP2C, PLA2G12A, WWC3, SFI1, POLE4, SLC9B2, CCNDBP1, STK16, FASTK, LETMD1, N4BP3, ZBTB5, PPP1R15A, ZFP62, EIF2B4, PPP1R13B, CST6, EGR1, IFRD1,
TSTD2, KCTD21, XIRP1, SNX10, CDC42SE2, TPM4, LARP6, PLEC, CCDC110, HRAS, CCDC9B, PRUNE2, ZNF250, B4GALNT1, PCDH1, FBXL4, PFKFB1, DDX46, FBXL15, PLEKHA6, TNFRSF6B, PTMS, LYSMD3, ZNF496
